Gene list: FR-180204
Species: Homo sapiens
Database: Enrichr library LINCS L1000 Chem Pert Consensus Sigs
Set type: genes differentially expressed after treatment with a drug or compound
Resource: https://maayanlab.cloud/sigcom-lincs/#/Download

Up-regulated or higher (248):
GBP1, NEFM, TK1, SIRT3, IDH3A, NEIL3, CTNND1, CHEK2, OLFML2B, MARCKS, DTL, FEN1, BOP1, NIPSNAP2, IBSP, BGN, PCOLCE, JPT1, AGPAT5, MRPS11, DDC, SPATS2L, HACD3, GRPEL1, NGRN,
NUDT9, TNNT3, RUVBL1, IFIT1, ERG, KIF20A, PPM1H, NELL1, ENAH, CDC6, PLK1, DNMT3B, LRRC15, RCN2, LIMCH1, TBCB, BDH1, HSPA8, CXCL13, SNUPN, ARMCX2, CA2, AIMP1, CDC7, YRDC,
RRM2, CKB, POLR2I, RAD51AP1, LYN, LOX, C1QBP, FLT3, COL6A3, SMC1A, NUP62, TOX, MRPL15, FABP5, MED21, HPRT1, GAS2, IMPA2, TRIP13, NEFH, GOLM1, CLNS1A, CACYBP, IRF7, EPHB2,
PSMA6, PDLIM1, NUSAP1, PLCB3, PKM, PCLAF, NUDT15, MYBL2, MRPL17, TUBB4B, CHSY1, TYMS, HIBCH, HRAS, LAMP3, COL6A2, ID3, COX7B, CKS2, LMNB1, NCAPD3, STAB1, STC2, SAMSN1, TOP2A,
BAZ1A, SUCLA2, SNRNP25, MARCKSL1, COL6A1, MRPL20, SFTPB, TEAD4, CCNA2, CDCA3, MTRR, IDH2, POU2AF1, NMU, CD3D, LGALS3BP, CHRNA5, CXCL10, PAK1IP1, ARHGDIB, ANAPC15, MED28, HSPH1, SCO2, GINS2,
PPIF, DCTPP1, IFI30, PFN2, ASPN, ABHD3, AURKB, CYCS, PHKA1, PPP2R3C, PSMD10, ALOX5, CHMP6, PVALB, OIP5, NES, TXNDC9, HMGCS1, DNAJA1, KIAA0753, TPX2, CDK1, CHORDC1, TIMM23, SERPINB9,
SLBP, CCL19, RGS1, SAC3D1, DNM1L, CCNB2, LPCAT1, PXMP2, PPP1CA, KCTD12, CXCL9, PRPF4, ELN, TM2D3, TMEM70, COL3A1, SLC25A32, KIF18B, IMP3, NDUFAB1, VCAM1, APOBEC3B, ZIC1, CXCL14, LAP3,
POSTN, FAR2, GAL, ICAM2, PRDX4, RGS5, MRPL12, CD9, SMAD1, MAFB, MRPL23, TALDO1, ZNF423, HSPE1, POLE2, RAD51C, LYPLA1, CD320, SKP2, PLBD1, CCNE2, SMCO4, JCHAIN, ABCC4, GSTP1,
NOP16, CDCA4, PKIA, FGFR3, THAP11, DNAJC15, CCNB1, ENO3, SCAND1, RGS3, RASIP1, PAK1, COL5A1, GOLT1B, GNAS, TXNL4A, TIMM10, ENOPH1, NCAPG, PLS3, BIRC5, WDR1, SRM, NBL1, TMPO,
RRS1, MMP9, SRGN, QPRT, RHCG, CHN1, RARRES2, PGGHG, CCNE1, AEBP1, CD93, FKBP3, UBE2E3, DSCC1, UNG, RAD51, STIP1, MFAP4, TCEAL9, RNH1, ISG15, TFRC, UCP2

Down-regulated or lower (248):
AADAC, ABCC3, ACKR3, ACSL1, ACTG2, ADAM28, ADH1B, AGR2, AKR1C1, AKR1C3, ALB, ALDH1A1, ALDOB, AMIGO2, ANG, AOX1, APLP2, APOD, AQP1, AQP9, AREG, ARL8B, ATP2B1, ATP2B4, AZGP1,
BBX, BCR, BHLHE41, BLVRB, BMP7, CAMK2N1, CASP10, CBX7, CD55, CDC25B, CDK19, CEACAM1, CEACAM5, CES1, CHMP3, CHRDL1, CITED2, CLCA2, CLDN1, CLEC2B, COL4A5, COL4A6, COPA, CPM, CRBN,
CREB3L2, CREM, CRYM, CST1, CST4, CTSO, CXADR, CXCL1, CXCL5, DCBLD2, DHRS3, DKK1, DKK3, DNAJB6, DOCK9, DPP4, DYNC1I1, EFNA1, EHD3, EIF1B, EIF2D, EMC3, ENC1, ENTPD3, EPHA4,
EPN2, EPS8, ERAP2, F2RL1, FEZ1, FEZ2, FGF13, FN1, GABARAPL1, GABRP, GALC, GALNT12, GDF15, GLUL, GNAL, GPX3, GRB7, GREB1, GREM1, GSDMB, GSDME, GYPC, HBB, HLF, HMG20B,
HOOK2, HP, HPGD, HSD11B1, HSD17B2, IL33, IRS1, ITGA3, IVNS1ABP, KCNN4, KDM3A, KLF5, KLF9, KLHL24, KRT23, KRT5, LAMA3, LDOC1, LEPROT, LMO3, LYVE1, MAOA, MAOB, MAP4K3, MBOAT7,
MEIS1, MFAP5, MGLL, MKRN1, MLPH, MME, MMP1, MMP7, MOCOS, MT1G, MT1M, MT1X, MXI1, MYH11, MYRF, NBPF10, NFASC, NMT2, NOTCH2, NPIPB3, NPY1R, NR1D2, NRN1, NRP1, NT5E,
NTRK2, OPN3, ORAI3, OSR2, PAM, PBX1, PCDH9, PCYOX1, PDGFC, PDK4, PDZK1IP1, PERP, PGAP3, PIK3IP1, PIK3R1, PJA2, PLCB1, PLP1, PLPP3, PLTP, PMP22, PPL, PPP1R13B, PROM1, PRUNE2,
PTP4A1, QPCT, RARRES1, RASGRP1, RBP4, RBPMS, RHOBTB3, RNASE1, RNF103, RNF128, ROPN1B, RORA, RPS4Y1, RPS6KA2, RPS6KA5, S100A14, S100A8, SCGB2A2, SEMA3C, SERPINA5, SERPINB2, SERPINB7, SFRP1, SLC1A1, SLC24A3,
SLC25A14, SLC30A1, SLC47A1, SLC4A4, SLC6A14, SLC6A8, SMARCA2, SNAP25, SNCA, SND1, SORBS1, SORBS2, SOWAHC, SQSTM1, STAP2, STC1, STOM, STX1A, SYT1, TBL1X, TCIM, TCN1, TF, TFAP2C, TFPI,
TGFA, TGFBR2, TGFBR3, TGM2, TM9SF3, TMEM158, TMEM43, TMEM45A, TNFRSF11B, TRIB2, TRIM29, TSC22D1, TST, TXNIP, TXNL4B, UFL1, WDTC1, WFS1, WIPI2, WNT5A, YPEL5, ZBTB38, ZW10
